# AA-22-PQ14_1uM

Organism: Homo sapiens
Source: Harmonizome dataset NIBR DRUG-seq U2OS MoA Box Gene Expression Profiles
Set type: drug perturbation
Association: gene-drug perturbation associations by differential expression of gene following drug perturbation
Measurement: gene expression by RNA-seq

Dose=1uM, trans-3,4,4a,5,10,10a-hexahydro-9-iodo-6-methoxy-4-methyl-2H-naphth[2,3-b]-1,4-oxazine, ADRA1A agonist targeting ADRA1A (Novartis, 15131080)

Increased expression (2):
- HDAC5 (histone deacetylase 5)
- CRYAB (crystallin alpha B)

Link: https://pubchem.ncbi.nlm.nih.gov/compound/15131080
